Organism: Homo sapiens
Source: Enrichr library RummaGEO DrugPerturbations 2025
Set type: genes differentially expressed after treatment with a drug or compound
Resource: https://rummageo.com/

Up-regulated or higher (763):
TSPAN31, ALAD, ARTN, MSLN, IGFBP7, ZNF587B, TNFSF9, CUTA, TSPAN6, HSDL2, ZP4, PITPNA, HS3ST3B1, BORCS7, ISCU, TBC1D24, SWI5, SLC1A1, PLEKHA6, TMEM64, TMEM129, MLPH, TLCD2, TNFRSF13B, BTG2,
SDHAF2, PGM3, DDO, ERO1B, ALG2, NDUFAF8, ABCC3, TP53INP1, PPP1R12C, BCO2, C6orf89, ARF4, TLR3, MCFD2, BNIP3, ALPK2, VMA22, PAPPA, C5orf15, TIMM10B, FFAR2, PNPLA7, RAB22A, ACTR10, CD46,
MMP28, ACD, RNF103, KBTBD3, ACAA1, CPEB2, PLEKHA2, ANXA9, HAGH, RNF149, MROH6, ALDH4A1, IDNK, LRRC31, CXXC1, TSPYL1, ACER2, CCDC192, SRRM4, SLC26A11, PPCS, RNASET2, ASZ1, FUT8, PDE6G,
FAM174A, PARP3, OSBPL7, IKBIP, C16orf86, CREG1, EPHX2, PIK3R2, OR10G3, C3, ZNF493, ALDH6A1, DNAJC16, STUM, IFIT3, GFM2, ADM, GDA, CAMK1G, TRIM5, GATD3, PCMTD1, GASK1B, NODAL, ATL1,
RDH11, SCRN3, ABCA8, ELAPOR1, DCTD, FAHD1, EFHB, MUC19, SPIN3, STAT4, CASTOR2, KLHDC7A, IQSEC2, MAN2B1, SLC46A3, CA12, ENPP6, H4C15, KDM4B, IL18, DUSP11, SLC50A1, SPG7, ITIH5, CRACDL,
CDC50A, DGKA, MYL9, IFI30, DPH3, MMP7, NCCRP1, ITIH4, RDH5, DOK7, SUMF1, SPATA18, TUBA1A, NECTIN4, AKR1A1, TECPR2, NAAA, CERCAM, KCNU1, FDXR, MXD1, EPB41L1, TNFSF15, NCSTN, TUSC3,
SNX19, ACCS, CYB561D2, MAN2B2, ADAM32, CTSS, IGFL2, SENP5, ANAPC7, TMED9, POLH, CAPZA1, SFTPB, ZNF28, SHANK2, LGALS3BP, MAST4, MANBA, MEF2B, TMC6, ABCA12, TMEM63B, FICD, GPR137B, IRGQ,
TIMP1, YPEL2, MEGF6, CALCOCO1, VEPH1, NHLRC3, TMEM35B, CFLAR, DEDD2, FBXO22, TP53INP2, MOSPD1, UBAC2, NRBP2, CCDC51, TERF2IP, MUC12, AS3MT, PIGF, WDR72, TNFRSF10B, SLC38A1, PFN4, AP5M1, KCNJ16,
GRN, ACAD11, IZUMO1R, RHCG, ATP6V1A, PDZD9, PCED1A, ALDH1A1, ETFRF1, LIG4, MAGED1, F13B, SKAP2, NECAP1, COL4A5, TMEM45A, IFI44, MDH1, ACTN3, SMPD1, RAET1E, MALL, GAS2L2, RETSAT, TRIM22,
PLXNA4, VSTM2L, AEN, PIK3C2B, SYT17, SNAP23, PLEKHF1, HOGA1, RAB1A, PHLDA3, PIGV, CASK, DGCR6L, CDC42EP3, DDAH1, DGKI, TCTN3, TAF13, TRIAP1, KDELR3, ANO5, JUN, SH3YL1, PRDM1, TRIQK,
HSPB8, ASAH1, MRPL33, ADAMTS13, NRBF2, SEMA4G, NADSYN1, GALNT12, AGFG2, VASN, KCNC4, SLC2A3, PPP1R3F, CYP2E1, YIPF2, IER5, TXLNB, DNAAF8, OR9H1, TP53I3, UBE2Q1, LPXN, SLC37A3, CLIC3, UQCR11,
CACNA1C, ABCA7, SRARP, GRINA, TREM2, TCN2, JCHAIN, C1RL, STEAP2, RHPN1, P4HB, WIPI1, RTCA, DNASE1L1, PINK1, PTRH2, IVD, PSORS1C1, TIGAR, IGIP, MXD4, LPAR4, SPATA20, SESN1, POGLUT1,
C2orf92, IFFO1, TRPC7, PAQR9, LRPAP1, MAGT1, RPS27L, ACADS, ATP6V1C2, BECN1, CCDC178, TMEM178B, TNFAIP6, LYNX1, THAP8, EEF1AKMT3, ORAI3, SCG3, SLC22A15, SIAE, FUCA1, PEX6, CMBL, AK1, RFX5,
TMUB2, HYAL3, PGPEP1, SEMA3B, MRS2, IL1RAP, CAMK1D, C1QTNF3, B3GALNT1, CFAP251, GAA, ZMAT3, APOL1, BSCL2, SRGN, STRN3, RAET1G, RBKS, PLA2G4C, TMED3, TNFRSF14, C1orf50, GADD45A, RTL8C, TMEM106B,
TSKU, MED23, ZNF726, GNG11, TBC1D23, RAB2B, XDH, CGB7, DHRS1, PGAP1, CDC42BPG, EOLA1, RNF103-CHMP3, SLC27A2, GARIN5A, PYROXD2, ACP5, ACBD4, TMEM68, LRRTM2, MRPS25, CASP1, CES3, TMF1, CLIP1,
FAM3C, ODF2L, ATP6V0E1, KCNE3, PLCD1, BBS7, MMP12, FAM20A, PSMA7, TM7SF2, CTSA, CHPF, CDHR4, ADAMTS7, DNAJB9, GOLGA2, RMDN1, ECHS1, PLEKHH1, LEPROT, MARCHF2, TRMT9B, OS9, ADGRE1, GDNF,
DNAI3, PCSK1N, PLXDC2, YIPF6, POTEC, MAGED2, TM4SF4, ZNF117, BMP1, DMAC1, SLC44A5, KLHL20, GLB1L3, DDOST, RPH3A, SEMG1, DEGS2, NDRG4, M1AP, NFS1, CLCA2, GRHPR, AKAP9, RASSF10, ZNF485,
TMED4, RHBDL2, ABHD14B, INPP1, TDRD9, FOSL2, GLTP, PLLP, TBC1D22B, CPNE2, ARMH1, TARP, WDR55, RIDA, MCCC2, LYG2, RTN4RL1, TSNAXIP1, PEX11G, SEC22B, BLZF1, RER1, CRTAP, TMSB15C, TRIM21,
PPM1D, CDH17, CEBPZOS, GLS2, MINDY4, SNAP91, NTF4, BDKRB1, FAM114A1, TMBIM4, CAMK2A, RESF1, CSF1, ZFYVE16, BLOC1S2, C11orf96, BCL2L15, EIF4G3, VPS13C, SYNGR3, ZNF846, VPS9D1, TMEM144, SMPDL3B, TMEM59,
SCAPER, FAM8A1, DAB2, RIMKLB, C5, TCEAL9, RABL2A, MMP24OS, TMEM43, CD300C, BPNT1, CABYR, RABAC1, RRAD, ATP1A2, PTPRU, LDHD, ULBP2, CDPF1, CASP7, PNKD, ABCA5, POMT1, GABARAPL1, LCE1E,
BAAT, HOXC13, BTN3A3, MYLIP, TRIM52, ALOX5, POLK, DDIT4L, ATP6V1H, ATP6AP1, CD68, SRPK3, TMEM243, PLXNB1, VPS11, PEX7, EBI3, GNPTG, CROT, TSPAN1, PGLYRP3, CYBA, ARSD, TMEM150A, ITFG1,
P3H4, TBC1D2, SPPL2B, MDM2, NMNAT1, BCL11B, NEFL, NPAS1, EDA2R, CLTRN, HLA-E, CPT2, FAM13B, TM4SF1, KLRD1, PMFBP1, P3H1, SUMF2, CEL, KCNJ2, ARSG, TMEM138, B2M, SFTPA2, TFG,
APLP2, FETUB, POMGNT1, ABCA1, TSPEAR, SLC35A2, MEAK7, SLC16A8, APOL2, USP6, TSGA10, TCTA, MIMS2, SERINC5, WHR1, FOLR2, STARD4, NGLY1, SOAT1, ATG4A, ACADVL, TMIGD1, TMEM248, SSR4, DDB2,
HLA-DMA, FBN1, ERLEC1, MFAP3, ADAM12, IVNS1ABP, GSTK1, PDE3A, SLPI, C11orf68, SMIM10L2B, RGS12, CHRNA9, CLN8, STK17A, AKAP5, ABCD1, GPR155, TMEM9B, ATOSB, CHGA, EVI2B, GDF15, GJA3, DNAJC4,
LIMA1, LCN2, CCS, LCLAT1, COL4A6, ATOSA, PFKM, RRM2B, PTTG1IP, RETREG1, CTXND1, PRSS23, DUSP5, C1D, GLYAT, ASB8, AGTR2, AFF3, PRNP, ATP6AP2, MORC4, MTURN, SIL1, NDFIP2, ACY1,
P4HA2, PLBD2, TMEM41B, ZNF772, DEF6, MOAP1, ALG1, RHOB, NRK, NINJ1, BDKRB2, DUSP3, COL17A1, ARL2BP, COL12A1, SELENOT, GPR132, DKK3, GLMP, MMAA, EML2, RSPO3, CST3, ALDH18A1, CYFIP2,
COQ6, STOM, ITGB1, GGCX, CYB5R1, GRIN3B, RFTN1, TMEM120B, SLC35F5, OBSL1, FRMD4A, GBP2, TNFRSF25, LTBP3, SLC35C1, PROX2, KCNE4, DNAAF9, GPX3, PDE9A, REEP5, OGDHL, SULF2, CASP10, HEXA,
PLEKHA1, SESN3, EFHC2, NLRP3, CD59, LACC1, RALGPS1, GNS, SLC40A1, GSG1L, SDF2, LMNB2, UBE2W, SLC30A7, IL31RA, SPAG1, BLTP1, GOLM2, NLGN3, ZNF605, ATP6V0A4, ZBED5, RASGRP3, SYNC, ZNF804A,
EPDR1, SUSD6, FASN, HEBP1, C18orf32, CXXC5, SYNJ2BP, PLD3, MAN1C1, PPP2R5B, NKAIN3, TSPAN10, BAX, KCNN3, B3GALT5, FAM13C, IL18BP, PRR15, SLC43A2, LMLN, BCKDHB, ASPA, SYT12, VTN, SPAM1,
LGALS8, F5, GALNS, EPHA10, PPP1CB, TARS3, MRM1, CYBRD1, ACAD10, AKR1B10, MOB3C, SLC33A1, TVP23B, ACTA2, CTSF, SH3BGRL, SLC9A7, HHAT, RABGGTA, BLCAP, ZNF841, C1S, ISG15, CTSC, IL13,
SARAF, SLC17A5, LACTB2, LMNTD2, FKBP10, GOLGA6A, GSN, MFSD1, ZNF585B, NCKAP5L, GCC2, NDUFB2, MICAL1

Down-regulated or lower (1131):
PTOV1 DAZAP1 INTS7 ACD GNB1L UBAC1 HOXB9 ADSL NOC2L ANLN TACC3 SRRD SLC16A10 CDK1 DNA2 PRPF19 EIF4EBP1 RCE1 DDX56 NCAPH PHGDH HSPA14 IRX5 TOPBP1 ANKRD18B
DDX41 MAP3K6 HNRNPA2B1 MCM5 ABI2 INO80E FANCI BLMH U2AF1 CLIC1 USP7 TOR3A GTF2IRD1 RAB3IP ZNF507 IQGAP3 NFIB METTL2A TMEM106C PSMD7 PARL METTL6 UBTF FTH1 STMN1
ALDH1L2 PLPPR1 CHRM1 PTPN21 ZFAND2B ITGB3BP ARHGAP19 ABCB8 NUCKS1 RNF187 DHRS2 NXT2 RHOA LRRC28 TMEM39B EIF3C CRTC3 ANAPC11 RAD51C MRPL58 HAUS6 CTDSP2 MED27 KCNH3 CKAP2L
LMNB1 RCAN3 HROB MCMBP PLXND1 PHF19 RANBP3 PPP1R14B APOBEC3B FABP3 POLR1E ARL6IP6 NALF2 PRIM2 BIRC5 DNAAF3 NUF2 ERAL1 LIN9 PDCD2L ATF4 ACTL6A PTMS VKORC1 ZC3H18
SOX13 WDR76 TSPAN18 CENPA AGPAT2 CPNE2 RAD54B GCLC CYREN CPSF3 SEPHS1 DCLRE1A LSG1 POMZP3 ILF3 RFC2 HNRNPF MFF TYRO3 PSMB1 UPP1 EXOSC10 ARHGAP11A TADA3 KEAP1
PMEPA1 SLC1A4 CALCB SORBS1 SEC22C KBTBD2 VRK1 MRPS27 CCHCR1 POLE4 TTI1 TIMCC GSTCD BUB1 TMPO REXO5 IFT122 NFATC1 EPSTI1 SNRPB MGAT5B ASMTL CPNE1 HNRNPR PSMD2
SNRNP25 CTCF CEP128 DNMT1 CLIP2 ZSCAN32 IRX3 PPP2CA NCAPD2 CKAP2 HNRNPA3 NUP205 DAXX CHRAC1 NONO HDGFL3 RTEL1 TMEM183A RTN4R HPRT1 SLC38A1 FGFRL1 YEATS4 GPKOW RPL39L
TSSC4 RAB43 TIMM10 FURIN PTPN2 GNL1 GANAB SF3B2 RFC3 LINGO1 FAM167A NGRN AURKB CENPU TEAD4 RNF168 HMGXB4 MKI67 PTPRA FANCG COPS6 CNOT9 POU2F1 HSD17B11 NHEJ1
CCDC171 USP37 RNF138 NPM1 NUDT1 UBE2I MRPS24 KIF21B FAF2 MRPL30 GTF3C2 ECSIT TRIM28 RHNO1 NFKB1 PPP4R1 HLTF SSRP1 POPDC3 MAML3 PSIP1 POC1A IGFLR1 FKBP5 UBR5
CDK5RAP2 CTNNBL1 PSMB6 SOX12 PER1 SNF8 ZNF25 ALKBH7 SENP1 QTMAN COPS3 PATL1 CCDC69 IGF2BP1 RPA3 HEATR6 ARID2 C8orf82 UTP14A SYP COQ2 XTBD1 SLC5A6 RNMT NBPF3
LRCH3 POLE CBX3 ECT2 NUP37 DDX46 RFX3 TIMM13 MED13L CCT2 CALM2 TUBA1B MTFP1 AVL9 MRGBP ANP32A RFC5 FGFR1OP2 RAD21 DHDDS HOXC8 GINS3 PHF13 SEMA4B PSMD11
CCDC68 WRAP53 RFT1 HAUS4 ZCCHC4 CTDNEP1 POLA2 H1-10 PKMYT1 H2AZ2 RAD54L ZNF473 DTL WDR18 HDHD5 NXPH4 CHAF1B CCDC9 B3GNT6 HNRNPC PARN NPM3 ZWILCH NTNG2 PRIM1
AKNA DNAJC9 PRR11 CEP55 CDK11B SMARCD1 SSX2IP MASTL KHSRP RBM17 SNRPF IGSF11 DNAJC2 PDAP1 E2F1 TEDC1 ACOX2 PYGO2 EIF5AL1 SSU72 MARS1 DDIAS TNNT1 TDP1 NEK2
CDC25B USP27X PSRC1 CENPO XRCC4 DHX34 NUMA1 H2AC20 PSMA2 CNOT7 MCRIP1 SMC1A DUT ZNF362 DHX16 BOD1 CHEK2 MAD2L2 TRRAP ACAA2 PCIF1 PCMT1 UBL7 ODF2 PRPSAP1
MAML1 FOXC2 VIRMA ARL6IP4 ANO1 BMS1 SMIM45 NUP88 CKAP5 PRPF8 WDR82 CNOT1 XPO7 PSMD8 TOMM40 MTUS2 PDS5A XPOT DKC1 SARS2 GADD45GIP1 FOXJ2 KRT3 BSPRY ANAPC15
SETD2 CHN1 GRK6 FANCD2 NCAPG2 ALDH3A2 H1-0 HMGN1 NDUFS6 ESCO2 GABPB1 IRF3 ALG10B UTP18 CDK4 DTYMK HMGB3 MAP3K20 DDX23 DCLRE1C ICE1 APBB2 EIF2S1 DENND1A MRPL9
DDX19B CDC25C RAD51AP1 TUBGCP5 AK2 ALMS1 ITFG2 BMPR1A ACOT11 GPX4 PPWD1 KHNYN NIPSNAP2 RBMX MLH1 CHEK1 PATZ1 KNSTRN DEPDC1B STRBP POLR2I CDKN3 STIL SYCE1 ADRM1
RBL1 DARS2 PSMD4 SUN2 POGK RALY RERE WDR45B YY1AP1 MRPL37 KIF2C IFT27 KISS1R GPATCH8 DUSP12 VASP ARL2 HAUS7 UBE2J2 ZNRF1 MRPS35 AKT3 KCMF1 DBF4 PTTG1
PRRT1B RRAD PRKCD THOC3 FOXM1 TMEM258 SHMT2 TP53 PLK4 CDC20 GNG4 RACGAP1 BRMS1L HNRNPUL1 MYG1 LRIG3 HSPBP1 PTMA SUMO2 CACYBP UBE2C CENPL HDGFL2 SKA2 CDH4
UFD1 MZT1 WFIKKN1 BCL2L12 CEP250 SNRNP48 TPX2 FAM193A ICE2 TFPT QRSL1 FOXK1 PFDN4 CWF19L1 FANCB ADIPOR2 HIKESHI CARHSP1 PCLO KLF13 PACSIN3 PNO1 MYBL2 NCOR1 RRM1
SMARCB1 CUL1 CPAP PARD3 EXO5 HIRIP3 KIF11 CDC42EP4 MAMSTR FAM110A TRIM47 WAC DYNC1LI1 PARD6A TMEM240 SMPD4 CBX5 CENPK ALYREF XRCC5 FAM76B SRP68 IARS1 BCOR WBP11
RAPGEF1 SMC3 CXCR2 GLI1 SDR16C5 MRPL3 NFIX OAZ1 HMGN2 HMGB2 HMGB1 DCPS COIL MACROH2A1 ADNP UIMC1 ARHGEF1 PSAT1 PPIE GTPBP6 PAF1 MCMDC2 VTA1 PLCXD1 VEZF1
RAD51 NUP107 TMEM218 MEX3A ERI3 MAF1 EIF4ENIF1 LHX2 NUP214 NCOA2 SART3 ASNS TPM3 TOP3A BCS1L COPS7B KCTD15 HSD17B10 NOP16 ETF1 RBM22 ANP32B SUPT16H PAFAH1B3 DCAF6
HNRNPA1L3 CINP RNASEH2A NUP54 C11orf58 NCAPH2 RUVBL1 CEP15 SOAT2 EML4 SF3A2 HAUS1 TMA16 PCGF6 NELFE HMGN4 CHD1 PTPRK TOP2A CENPP HID1 KIF22 USP32 PPCDC SGO1
GMEB2 KCNMB4 PDE8A SRSF7 RXYLT1 TK1 PQBP1 CRNKL1 SAFB HNRNPA1 DEPDC1 ZWINT ZRANB1 PSMD3 INTS15 SGCE SFPQ DDX18 CTDSP1 EIF4A1 HDGF MIOS KNL1 COXFA4L2 EXOSC8
LOC102724560 THADA UQCRC1 HSPA9 FAM117B UBE2E3 RNASEH1 KARS1 BUB3 AARS1 PSMC3 PCK2 HNRNPK STK11IP UBE2S PUM2 CBX2 GLRX3 TRIM9 ZDHHC18 SHCBP1 SH3GLB2 UNK CACTIN BAZ1B
SRI DSN1 PLK1 MDC1 CAB39L RUNX3 KIF1A RAN FARS2 BRD1 MED12 DDX50 NRM SNRNP200 XRCC6 MCM8 LDLRAD3 NSD3 PAXIP1 PSMB7 BRD4 TIMELESS SORBS3 PSMG1 ZNF609
PIMREG KIFC1 MCM6 SPA17 CDCA7L RNF213 DRG2 PRMT1 SPAG5 PEAK1 RAB33B NTMT1 GMPS PIM3 USF2 NUDT3 NSD2 DTD1 CCT5 PUF60 RTN4IP1 TROAP GPAT3 RBM10 MRPL24
POLRMT STIP1 PHF5A NUSAP1 WDR33 DDX10 EP300 TRIP13 DHFR QRFP NASP ATAD2 RAD18 GINS4 USP40 THRA DEK CASC3 KCNK3 MAST2 METAP2 PPARG LSR PPP1CA THOC5
PSMA7 ZNF212 MRPL23 NES NGEF ST3GAL4 FSD1 SURF2 SRSF3 ENO1 NUP133 CCNB2 EPS8 SLIRP KIF23 AUNIP NSFL1C CSNK2A2 MRPS18B S100A14 NUP93 CENPN RBMXL1 NSMCE1 PSMD13
TOP1MT ZNF618 TFCP2 PSMB2 SPECC1L THOC1 FBXO5 ARHGAP35 YJU2 SHISA8 RAD23A SOCS3 SMG5 DPF2 DDAH2 PIWIL1 SNRPD2 GALNT17 FIRRM SFMBT1 IPO5 SH3D19 LIPE PRSS3 POU1F1
CENPV NOL12 MRE11 RAB34 DHX8 PRC1 ZNF511 HOMER2 LARS1 CDT1 REEP4 PEF1 PITX1 MAPK9 ZNF410 AKR7A2 LATS1 NUDT15 EWSR1 ZNF646 POLE2 CDCA8 TMEM98 PKP4 SNRPC
TFRC PALM3 LSM4 KIF15 TAF6 NPRL3 MBOAT1 SIPA1L1 EFTUD2 MRPL12 MXD3 COX10 WASF2 CCNA2 CSTF2T ACBD6 SPIDR KAT7 CENPM SLC25A21 MAD2L1 TREX1 USP5 SPG21 NRBP1
TSEN15 RPP30 CKS1B PIR CENPF HMMR DBF4B SPAST SART1 TCP1 NEMP2 NHP2 SLC25A5 LRR1 GTF3C5 LSM2 RNASE7 SMARCAL1 PSMC1 SPDL1 BORA GNL2 BORCS5 PPP2R5A PCLAF
H2AZ1 ZW10 KIF18A GID8 FMNL3 METTL16 FUS NELFA PMVK CCT4 NCOA6 DHPS LBR RHEB PCBP2 NEIL3 ERCC1 PMM1 LRWD1 ATP6V1E2 ARAP3 TECR VAC14 ARHGAP42 EPRS1
BANF1 CCDC34 PAGR1 DCAF11 CENPX AAAS MRPS6 VWA1 RAB3IL1 PARP2 PROSER1 GAR1 LZIC NUP160 DDX39A YARS1 SCAF4 NUDT5 MTA2 PDZD2 ELOVL2 USP39 NDE1 GGA1 CRACD
FAF1 USP28 FTL CCDC106 BACC1 SNRNP70 PRR5 BARD1 ZNF589 UBE2M HIP1 FLRT1 SNAPC2 WDHD1 PHC2 MOCOS RAB32 NSMAF PPIH C10orf95 NME4 CDCA3 MMS22L ARF5 OIP5
EP400 NOB1 INPP5K E2F2 XRCC3 SPC24 DNAJC13 XAB2 GEMIN8 SKA3 CDC42BPB GART EIF3G TRA2B RUVBL2 SF3B4 PSMC5 CLPB TMEM200B NEDD4 RHOV CCNB1 MRPL11 TCOF1 FNDC1
MRTO4 ATP1A3 GNAI3 BUB1B LSM14A TBCB SAMD1 MACROH2A2 ATXN2L MAGI1 ZNF318 HAX1 XRN2 DAND5 CIMAP1D TRIM7 PRPF6 COPRS SMPD2 WARS1 HNRNPM HNF1A GINS2 NEMP1 EEF1AKMT2
ZNF592 LRRC51 UBXN2A MCM7 NFYC CENPS-CORT RFLNB GTSE1 CPSF7 PINX1 SAAL1 SSNA1 PHB2 NIBAN1 EXO1 NABP2 SP3 FAM168A RUMY2 EXOSC9 NCAPD3 SNX9 ZNF474 SRSF1 KCNG1
SIVA1 C1QBP SMYD5 KIF4A TULP3 SRFBP1 EIF2B3 TIMM50 PLSCR1 PSMC6 TCERG1 WDR5 LSM6 ARHGAP21 NELFCD RANBP1 DCAF1 PCSK9 MRPS34 UBA2 SNRPA YWHAE SRSF4 ARHGEF16 OSBPL6
KIAA0040 TFAP4 METAP1 PPT1 SLC3A2 ESPL1 SCMH1 MARCKSL1 ZNF496 NDC80 RABL6 ELP5 CCT7 DYNC2I2 CUTC NUP85 ZNF282 KAT6A LRIF1 TSR2 RBM42 MAZ LRRFIP1 USP54 WDR4
RBM7 EMC8 KLHDC4 BAG6 MBD4 QNG1 AURKA NOSIP JRK SLC1A5 LAS1L NCAPG CEMIP EME1 DPH6 WNT1 FOXD1 KAT5 BLM CKS2 VBP1 GFY ZNF398 CFAP97 MVB12A
UPF2 STK32C HNRNPH3 MEPCE IRS2 DLGAP5 HNRNPU CDC45 ARIH2 KLHL5 CENPH DROSHA ANP32E SLC2A4RG PEMT TAF5 SIN3A PLEKHG2 FLT4 SAE1 SGPL1 TPI1 HNRNPD RBM33 ILF2
ZFP91 ATP6V1B2 ZNF395 ETV4 PCGF2 STOML2 MYCN FBL FBXO45 TMEM237 ZFP1 HDAC1 GPS1 CEP41 ETV5 PLPP2 UMPS TOX4 SERGEF TUBGCP3 EZH2 LANCL2 PBK FMC1-LUC7L2 KDM2B
INTS4 BRCA1 GANC SMAD1 CEP57L1 NRF1

Gene set: GSE161800 0 V 2 CISPLATIN HUMAN
Study: GSE161800
